BRD-A32595718_-666_HA1E_6.0_h_10.0_um
Homo sapiens, Harmonizome dataset LINCS L1000 CMAP Signatures of Differentially Expressed Genes for Small Molecules

Set type: small molecule perturbation
Association: gene-small molecule associations by differential expression of gene following small molecule perturbation
Measurement: gene expression by L1000 assay

Increased expression (24):
1060P11.3, ACSL1, ALB, AOX1, ARL4A, ASNS, CDKN1A, CEBPB, DDIT4, G0S2, GDF15, HMOX1, INSIG1, MSMO1, MTHFD2, NEAT1, PCK2, RB1CC1, SCD, SQLE, STC2, SYBU, TRIB3, TSC22D3

Decreased expression (3):
ALDOA, BAG3, COL4A6
